CPC008 VCAP 6H-thiophene-2-carboxylic acid benzothiazol-2-ylamide mls-0446110.0001-10.0
Homo sapiens, Enrichr library LINCS L1000 Chem Pert

Set type: genes differentially expressed after treatment with a drug or compound
Resource: https://clue.io/

Up-regulated or higher (18):
- ACOX1 (acyl-CoA oxidase 1)
- ADM (adrenomedullin)
- AMDHD2 (amidohydrolase domain containing 2)
- APOE (apolipoprotein E)
- ATP8A1 (ATPase phospholipid transporting 8A1)
- AVIL (advillin)
- BCLAF1 (BCL2 associated transcription factor 1)
- BLK (BLK proto-oncogene, Src family tyrosine kinase)
- CCDC144A (coiled-coil domain containing 144A)
- CDC14A (cell division cycle 14A)
- CRB1 (crumbs cell polarity complex component 1)
- CYP39A1 (cytochrome P450 family 39 subfamily A member 1)
- DNAJC6 (DnaJ heat shock protein family (Hsp40) member C6)
- HIC2 (HIC ZBTB transcriptional repressor 2)
- NABP1 (nucleic acid binding protein 1)
- NRTN (neurturin)
- PTGDR (prostaglandin D2 receptor)
- STK10 (serine/threonine kinase 10)

Down-regulated or lower (7):
ABCF2, BCAR3, CUL9, DKFZP434A062, DTX2, NRG1, STUB1
